W-13 HCl
Homo sapiens, Enrichr library Proteomics Drug Atlas 2023

Set type: proteins whose abundance changes after treatment with a compound
Resource: https://www.nature.com/articles/s41587-022-01539-0

Up-regulated or higher (148):
- AASS (aminoadipate-semialdehyde synthase)
- ABRACL (ABRA C-terminal like)
- ADGRG6 (adhesion G protein-coupled receptor G6)
- ADI1 (acireductone dioxygenase 1)
- ADIRF (adipogenesis regulatory factor)
- AGTPBP1 (ATP/GTP binding carboxypeptidase 1)
- AKIRIN2 (akirin 2)
- ALDOC (aldolase, fructose-bisphosphate C)
- ANGPTL4 (angiopoietin like 4)
- ANKRD36C (ankyrin repeat domain 36C)
- ATG4C (autophagy related 4C cysteine peptidase)
- ATXN7 (ataxin 7)
- B2M (beta-2-microglobulin)
- BET1L (Bet1 golgi vesicular membrane trafficking protein like)
- BPTF (bromodomain PHD finger transcription factor)
- CABLES1 (Cdk5 and Abl enzyme substrate 1)
- CARD10 (caspase recruitment domain family member 10)
- CCDC82 (coiled-coil domain containing 82)
- CCNDBP1 (cyclin D1 binding protein 1)
- CD63 (CD63 molecule)
- CDKN1A (cyclin dependent kinase inhibitor 1A)
- CDS2 (CDP-diacylglycerol synthase 2)
- CELSR1 (cadherin EGF LAG seven-pass G-type receptor 1)
- CIC (capicua transcriptional repressor)
- CLASP1 (cytoplasmic linker associated protein 1)
- COPZ1 (coat protein complex I subunit zeta 1)
- CYB5B (cytochrome b5 type B)
- DDX3X (DEAD-box helicase 3 X-linked)
- DERPC (DERPC proline and glycine rich nuclear protein)
- DNAJB5 (DnaJ heat shock protein family (Hsp40) member B5)
- DNPEP (aspartyl aminopeptidase)
- DSCAM (DS cell adhesion molecule)
- EIF4EBP1 (eukaryotic translation initiation factor 4E binding protein 1)
- ERC2 (ELKS/RAB6-interacting/CAST family member 2)
- ERH (ERH mRNA splicing and mitosis factor)
- FDFT1 (farnesyl-diphosphate farnesyltransferase 1)
- FGB (fibrinogen beta chain)
- FGFBP1 (fibroblast growth factor binding protein 1)
- FGFR2 (fibroblast growth factor receptor 2)
- FN1 (fibronectin 1)
- GCAT (glycine C-acetyltransferase)
- GON7 (GON7 subunit of KEOPS complex)
- GRAMD4 (GRAM domain containing 4)
- H2AZ1 (H2A.Z variant histone 1)
- HDDC3 (HD domain containing 3)
- HEMK2 (HemK methyltransferase 2, ETF1 glutamine and histone H4 lysine)
- HNRNPU (heterogeneous nuclear ribonucleoprotein U)
- JPT1 (Jupiter microtubule associated homolog 1)
- KDM3A (lysine demethylase 3A)
- KDM4B (lysine demethylase 4B)
- KSR2 (kinase suppressor of ras 2)
- LIX1L (limb and CNS expressed 1 like)
- LMNA (lamin A/C)
- LOXL2 (lysyl oxidase like 2)
- LRP10 (LDL receptor related protein 10)
- LRRC7 (leucine rich repeat containing 7)
- LRRC8B (leucine rich repeat containing 8 VRAC subunit B)
- MAGOHB (mago homolog B, exon junction complex subunit)
- MAPKAPK5 (MAPK activated protein kinase 5)
- MFAP3L (microfibril associated protein 3 like)
- MGAT5 (alpha-1,6-mannosylglycoprotein 6-beta-N-acetylglucosaminyltransferase)
- MKRN3 (makorin ring finger protein 3)
- MPZL2 (myelin protein zero like 2)
- MYH13 (myosin heavy chain 13)
- MYH7B (myosin heavy chain 7B)
- MYL3 (myosin light chain 3)
- NDFIP2 (Nedd4 family interacting protein 2)
- NDRG1 (N-myc downstream regulated 1)
- NDUFAB1 (NADH:ubiquinone oxidoreductase subunit AB1)
- NEK4 (NIMA related kinase 4)
- NEU1 (neuraminidase 1)
- NOVA1 (NOVA alternative splicing regulator 1)
- NUDT18 (nudix hydrolase 18)
- OSCP1 (organic solute carrier partner 1)
- P4HA1 (prolyl 4-hydroxylase subunit alpha 1)
- PDCD4 (programmed cell death 4)
- PDCD6 (programmed cell death 6)
- PET100 (PET100 cytochrome c oxidase chaperone)
- PFKFB1 (6-phosphofructo-2-kinase/fructose-2,6-biphosphatase 1)
- PFKFB4 (6-phosphofructo-2-kinase/fructose-2,6-biphosphatase 4)
- PGGHG (protein-glucosylgalactosylhydroxylysine glucosidase)
- PLEKHA7 (pleckstrin homology domain containing A7)
- PLEKHJ1 (pleckstrin homology domain containing J1)
- PLOD2 (procollagen-lysine,2-oxoglutarate 5-dioxygenase 2)
- PPARG (peroxisome proliferator activated receptor gamma)
- PRKCH (protein kinase C eta)
- PROS1 (protein S)
- PSAP (prosaposin)
- PTMS (parathymosin)
- PXN (paxillin)
- RANBP10 (RAN binding protein 10)
- RARA (retinoic acid receptor alpha)
- RASSF3 (Ras association domain family member 3)
- RETREG1 (reticulophagy regulator 1)
- RIC8B (RIC8 guanine nucleotide exchange factor B)
- RNF139 (ring finger protein 139)
- RPL31 (ribosomal protein L31)
- RPS3A (ribosomal protein S3A)
- RTN2 (reticulon 2)
- RTN4 (reticulon 4)
- RUNX1 (RUNX family transcription factor 1)
- S100A14 (S100 calcium binding protein A14)
- S100A6 (S100 calcium binding protein A6)
- SAMTOR (S-adenosylmethionine sensor upstream of mTORC1)
- SASH1 (SAM and SH3 domain containing 1)
- SCNN1A (sodium channel epithelial 1 subunit alpha)
- SEC61A2 (SEC61 translocon subunit alpha 2)
- SHANK3 (SH3 and multiple ankyrin repeat domains 3)
- SLC2A13 (solute carrier family 2 member 13)
- SLC5A3 (solute carrier family 5 member 3)
- SMIM12 (small integral membrane protein 12)
- SMO (smoothened, frizzled class receptor)
- SOS2 (SOS Ras/Rho guanine nucleotide exchange factor 2)
- SPAG17 (sperm associated antigen 17)
- SPTBN4 (spectrin beta, non-erythrocytic 4)
- STARD4 (StAR related lipid transfer domain containing 4)
- STYK1 (STY kinase 1)
- TACSTD2 (tumor associated calcium signal transducer 2)
- TCP11L1 (t-complex 11 like 1)
- TIMM13 (translocase of inner mitochondrial membrane 13)
- TIMM8B (translocase of inner mitochondrial membrane 8 homolog B)
- TM7SF2 (transmembrane 7 superfamily member 2)
- TMEM200A (transmembrane protein 200A)
- TMEM248 (transmembrane protein 248)
- TMEM94 (transmembrane protein 94)
- TOMM5 (translocase of outer mitochondrial membrane 5)
- TOR3A (torsin family 3 member A)
- TPM4 (tropomyosin 4)
- TSPAN3 (tetraspanin 3)
- TTC17 (tetratricopeptide repeat domain 17)
- TTLL4 (tubulin tyrosine ligase like 4)
- TTN (titin)
- UBA6 (ubiquitin like modifier activating enzyme 6)
- UBE2W (ubiquitin conjugating enzyme E2 W)
- USB1 (U6 snRNA biogenesis phosphodiesterase 1)
- USP19 (ubiquitin specific peptidase 19)
- UST (uronyl 2-sulfotransferase)
- VAV1 (vav guanine nucleotide exchange factor 1)
- WASF2 (WASP family member 2)
- WDR59 (WD repeat domain 59)
- XTBD1 (XRN2 binding domain containing 1)
- YPEL5 (yippee like 5)
- ZNF169 (zinc finger protein 169)
- ZNF200 (zinc finger protein 200)
- ZNF226 (zinc finger protein 226)
- ZNF526 (zinc finger protein 526)
- ZNF564 (zinc finger protein 564)
- ZNF888 (zinc finger protein 888)

Down-regulated or lower (145):
- DAPK2 (death associated protein kinase 2)
- HMGCR (3-hydroxy-3-methylglutaryl-CoA reductase)
- CALU (calumenin)
- PYGO2 (pygopus family PHD finger 2)
- CTNNAL1 (catenin alpha like 1)
- GPN3 (GPN-loop GTPase 3)
- NOLC1 (nucleolar and coiled-body phosphoprotein 1)
- METTL25 (methyltransferase like 25)
- ZNF275 (zinc finger protein 275)
- VSIR (V-set immunoregulatory receptor)
- PCNX1 (pecanex 1)
- PBX3 (PBX homeobox 3)
- CPSF4 (cleavage and polyadenylation specific factor 4)
- CNST (consortin, connexin sorting protein)
- TRIB3 (tribbles pseudokinase 3)
- MYNN (myoneurin)
- ETAA1 (ETAA1 activator of ATR kinase)
- TMEM64 (transmembrane protein 64)
- ATXN1L (ataxin 1 like)
- CTNND2 (catenin delta 2)
- LMO4 (LIM domain only 4)
- ZC3H14 (zinc finger CCCH-type containing 14)
- FLNA (filamin A)
- MYADM (myeloid associated differentiation marker)
- MSRB2 (methionine sulfoxide reductase B2)
- ZNF608 (zinc finger protein 608)
- EPB41L4B (erythrocyte membrane protein band 4.1 like 4B)
- ABHD2 (abhydrolase domain containing 2, acylglycerol lipase)
- B4GALT4 (beta-1,4-galactosyltransferase 4)
- FABP5 (fatty acid binding protein 5)
- PITX2 (paired like homeodomain 2)
- AURKAIP1 (aurora kinase A interacting protein 1)
- NECTIN3 (nectin cell adhesion molecule 3)
- TGDS (TDP-glucose 4,6-dehydratase)
- NAAA (N-acylethanolamine acid amidase)
- CHRNA5 (cholinergic receptor nicotinic alpha 5 subunit)
- MCOLN3 (mucolipin TRP cation channel 3)
- MFAP3 (microfibril associated protein 3)
- CHST12 (carbohydrate sulfotransferase 12)
- ZWILCH (zwilch kinetochore protein)
- DNAH9 (dynein axonemal heavy chain 9)
- ARHGAP23 (Rho GTPase activating protein 23)
- MYORG (myogenesis regulating glycosidase)
- TULP4 (TUB like protein 4)
- TBCK (TBC1 domain containing kinase)
- ZNF689 (zinc finger protein 689)
- LRRFIP1 (LRR binding FLII interacting protein 1)
- LSM1 (LSM1 homolog, mRNA degradation associated)
- XRCC2 (X-ray repair cross complementing 2)
- HIPK1 (homeodomain interacting protein kinase 1)
- RRAGC (Ras related GTP binding C)
- USP43 (ubiquitin specific peptidase 43)
- DGAT1 (diacylglycerol O-acyltransferase 1)
- ZNF236 (zinc finger protein 236)
- POLQ (DNA polymerase theta)
- CKS1B (CDC28 protein kinase regulatory subunit 1B)
- TFAP4 (transcription factor AP-4)
- PKD2 (polycystin 2, transient receptor potential cation channel)
- PIWIL2 (piwi like RNA-mediated gene silencing 2)
- TUBAL3 (tubulin alpha like 3)
- RCE1 (Ras converting CAAX endopeptidase 1)
- TXNDC11 (thioredoxin domain containing 11)
- HSPE1 (heat shock protein family E (Hsp10) member 1)
- ALG10B (ALG10 alpha-1,2-glucosyltransferase B)
- ZNF362 (zinc finger protein 362)
- ZMYND19 (zinc finger MYND-type containing 19)
- NCKAP5L (NCK associated protein 5 like)
- DNAH6 (dynein axonemal heavy chain 6)
- PKHD1L1 (PKHD1 like 1)
- CNBP (CCHC-type zinc finger nucleic acid binding protein)
- H3C1 (H3 clustered histone 1)
- PDGFC (platelet derived growth factor C)
- FBRSL1 (fibrosin like 1)
- OSER1 (oxidative stress responsive serine rich 1)
- FKBP1A (FKBP prolyl isomerase 1A)
- ENO1 (enolase 1)
- CEP295 (centrosomal protein 295)
- SNRNP35 (small nuclear ribonucleoprotein U11/U12 subunit 35)
- RAP1B (RAP1B, member of RAS oncogene family)
- SAXO6 (stabilizer of axonemal microtubules 6)
- DCAF4 (DDB1 and CUL4 associated factor 4)
- MTMR3 (myotubularin related protein 3)
- IMMP2L (inner mitochondrial membrane peptidase subunit 2)
- MIPOL1 (mirror-image polydactyly 1)
- LRRIQ1 (leucine rich repeats and IQ motif containing 1)
- FAM171A2 (family with sequence similarity 171 member A2)
- COX11 (cytochrome c oxidase copper chaperone COX11)
- TMEM231 (transmembrane protein 231)
- RAD51D (RAD51 paralog D)
- VMA12 (vacuolar ATPase assembly factor VMA12)
- PPT1 (palmitoyl-protein thioesterase 1)
- RCBTB1 (RCC1 and BTB domain containing protein 1)
- FBXL16 (F-box and leucine rich repeat protein 16)
- E2F1 (E2F transcription factor 1)
- SAMD4A (sterile alpha motif domain containing 4A)
- ZSWIM8 (zinc finger SWIM-type containing 8)
- FAT2 (FAT atypical cadherin 2)
- LYSMD2 (LysM domain containing 2)
- MYO18B (myosin XVIIIB)
- METTL22 (methyltransferase 22, Kin17 lysine)
- EID2 (EP300 interacting inhibitor of differentiation 2)
- ZFPM1 (zinc finger protein, FOG family member 1)
- ANKH (ANKH inorganic pyrophosphate transport regulator)
- ZNHIT3 (zinc finger HIT-type containing 3)
- ZNF57 (zinc finger protein 57)
- ZNF561 (zinc finger protein 561)
- RBMXL2 (RBMX like 2)
- TPCN1 (two pore segment channel 1)
- TMCO6 (transmembrane and coiled-coil domains 6)
- PPP2R5B (protein phosphatase 2 regulatory subunit B'beta)
- SELENOT (selenoprotein T)
- FBXL17 (F-box and leucine rich repeat protein 17)
- SGMS1 (sphingomyelin synthase 1)
- KCTD12 (potassium channel tetramerization domain containing 12)
- TBX3 (T-box transcription factor 3)
- GEMIN2 (gem nuclear organelle associated protein 2)
- COL7A1 (collagen type VII alpha 1 chain)
- KLHL15 (kelch like family member 15)
- DOCK11 (dedicator of cytokinesis 11)
- SLC39A4 (solute carrier family 39 member 4)
- TPD52L1 (TPD52 like 1)
- E4F1 (E4F transcription factor 1)
- ATP13A2 (ATPase cation transporting 13A2)
- SYN2 (synapsin II)
- TAX1BP3 (Tax1 binding protein 3)
- RMDN2 (regulator of microtubule dynamics 2)
- TOMM7 (translocase of outer mitochondrial membrane 7)
- QTGAL (queuosine-tRNA galactosyltransferase)
- LIPA (lipase A, lysosomal acid type)
- LYST (lysosomal trafficking regulator)
- SFI1 (SFI1 centrin binding protein)
- ZNF566 (zinc finger protein 566)
- VWA5A (von Willebrand factor A domain containing 5A)
- PLK4 (polo like kinase 4)
- TAF11 (TATA-box binding protein associated factor 11)
- RAPGEF5 (Rap guanine nucleotide exchange factor 5)
- SP110 (SP110 nuclear body protein)
- ASAH1 (N-acylsphingosine amidohydrolase 1)
- ASTE1 (asteroid structure-specific endonuclease 1)
- ANKEF1 (ankyrin repeat and EF-hand domain containing 1)
- NEIL3 (nei like DNA glycosylase 3)
- NDEL1 (nudE neurodevelopment protein 1 like 1)
- MON1B (MON1 vesicular trafficking associated B)
- GMEB2 (glucocorticoid modulatory element binding protein 2)
- CCDC14 (coiled-coil domain containing 14)
